# LGALS3

Organism: Homo sapiens
Source: Enrichr library LINCS L1000 CRISPR KO Consensus Sigs
Set type: genes differentially expressed after knockdown, knockout, mutation or overexpression of the named gene
Resource: https://maayanlab.cloud/sigcom-lincs/#/Download

Up-regulated or higher (240):
AAMDC, ACAA1, ACSL4, ADD3, ADIRF, AIM2, AKAP9, AKR1B1, ALDH8A1, ALDOB, AMDHD2, ANGPT2, ANO1, ANTXR1, AOC1, APOLD1, AREG, ASPN, ASS1, ATF3, ATP6V0B, AUP1, BAG6, BAMBI, BBOX1,
BLNK, BMP2, BRCA1, BRD2, CA12, CARD10, CASP2, CCN1, CCN2, CCN3, CCNL1, CDH2, CDKN1A, CDV3, CEACAM1, CEBPB, CHST7, CLIC5, CLTB, COL10A1, CRISPLD2, CSRP2, CST1, CX3CR1, CXADR,
CXCL14, CXCL5, CXCL8, CYP4F3, DAXX, DCBLD2, DDX3Y, DEFB1, DIPK1A, DKK1, DMTF1, DNAJC2, DSP, DST, EDN1, EDN3, EGR1, EHD3, EIF3A, ENPEP, F2RL1, FAM149A, FAM50A, FAP, FHL2,
FKBP11, FLOT1, FNDC3B, FOXG1, FPR1, FXR1, GABRA5, GADD45A, GAPDH, GC, GGNBP2, GNAS, GOLGA8A, GPNMB, GPR137B, GPRC5B, GRB14, GSTP1, HIGD2A, HIP1R, HMGA1, HMOX1, HSD11B2, HSF1, HSPA1A,
HSPA2, HSPA6, HSPH1, IFI27, IFI6, IFIT1, IL1R2, IL1RN, INHBA, INHBE, INSR, ISG20, ITSN2, IVNS1ABP, KCNJ15, KCNJ16, KLF2, KLF6, KLHL24, KLK10, KRT14, LGALS4, LIN37, LRRC15, LRRFIP1,
LSG1, MAB21L1, MAFB, MAGEA1, MAGEA12, MAGEA3, MAGEA6, MAP1LC3B, MBOAT7, MET, MFAP3L, MFAP5, MME, MSX1, MT1G, MT1X, MUC2, MVP, MYC, MYO6, NADSYN1, NDUFV1, NEDD9, NFE2L1, NINJ1,
NRN1, NT5E, NVL, ODAM, ODC1, OGA, OPHN1, OSBPL3, OXTR, PABPC4, PAK1, PBLD, PCK1, PDK4, PDLIM4, PDZK1, PFKFB3, PIEZO1, PLA1A, PLAAT1, PLAAT3, PLK1, PLPPR1, PLXNA1, PMAIP1,
PNN, POLD4, PPBP, PPIF, PRAME, PRTN3, PSMA7, PTX3, RAB29, RBM25, RGCC, RIPOR2, RND3, RNF128, RRAGC, SCGB1D2, SCGB2A1, SCGB2A2, SEMA5A, SERPINA1, SERPINA5, SF3A2, SF3B2, SGK1, SLC12A1,
SLC1A1, SLC20A1, SLC2A5, SLC38A1, SLC39A14, SLC6A1, SLC7A11, SNF8, SPATA20, SPINK1, SPINK4, SPOCK1, STC1, STK10, SULT1C2, SUPV3L1, SWAP70, TAF10, TCIRG1, TFF1, TIMM22, TMEM176B, TNFRSF10B, TP53I3, TPP1,
TRIM22, TSC22D2, TXLNA, UCHL1, UCP2, UGT2B4, UPP1, USP3, VEGFA, ZBTB18, ZMIZ2, ZNF195, ZNF281, ZNF586, ZYX

Down-regulated or lower (242):
TLE4, TPM4, ARB2A, NDUFS4, AMPD3, DPYSL2, SPIN1, COL1A2, FABP7, ZNF652, TSPAN31, TCEAL1, LMO4, SUB1, CEACAM6, IL13RA2, GALNT7, IFITM1, ANOS1, COPS4, LGALS1, ACTA1, TARP, METRN, PCLAF,
AGR2, LYZ, NEFH, DPYSL3, CPE, TMEM165, PRKCB, PKIA, JPT2, UBE2N, SMC1A, PTPN13, ATP8A1, MCM6, MAD2L1, PDIA3, SERPINB3, MCUB, GSTA4, SERPINB4, ADARB1, NREP, FXYD1, CXCL12, KAZN,
ITGA8, ADCY9, SERPINE2, FRZB, PRUNE2, ASCL1, PRDX2, CHI3L2, HHEX, RAB25, LITAF, BMP4, FLNA, IKBKE, ELOVL6, CDS1, HS2ST1, SLC1A3, PDLIM3, TMEM100, NR2F1, MAF, DPYD, CKS1B, SDC2,
SCG2, DNAJA3, GPSM2, MAOA, TXNIP, MB, SCD, ALDH3A1, CCNA2, HMGB2, UQCRC2, ITGAE, DES, LMNB1, ACTC1, TGFBI, CDH3, TNS1, ATP2A2, MEIS1, CD9, CETN2, PRELP, HNRNPA0, NFATC3,
CDKN2C, PPP1R3C, FCER1A, PDE4D, MYBPC1, SEC23A, MRTFB, ALDH7A1, DLK1, KANK2, TUBGCP4, COLEC12, AMD1, PSMD10, LMO3, KIF20A, PHACTR2, ELN, SMYD3, SOBP, RBP1, NPIPB3, PTPRN2, ARPC5, C1R,
DLGAP5, MYCN, GDE1, DIXDC1, SALL2, FN1, LCN2, NR1D2, NRP1, SGMS1, TRMT2B, CCDC47, LPAR6, FADS2, BNIP3, SPRY1, PLIN3, MAP7, GAS1, PRUNE1, RCBTB2, UBE2E1, NUSAP1, RNF125, COL21A1,
NDN, MFAP4, S100P, RAB20, HOPX, SPTSSA, MSMO1, LRIG1, DCLK1, ATXN1, SRSF1, EIF4E, FANCL, KRT19, CCP110, CCNB2, CD3D, POLE3, POLE2, COL4A5, RHOH, ADO, PLPP3, SSBP2, FABP5,
ABAT, SYNGR3, MN1, HPGD, TNFRSF4, ID4, ITM2A, PSIP1, NDUFAB1, PBX1, FGFR3, COL6A3, ACTG2, COL2A1, IGLL1, CLU, KCND3, NR3C1, EYA1, TMEM123, COL3A1, EFEMP1, CRIP2, RAD23B, MAGT1,
ANGPT1, NCAPD3, LGR5, COG7, SIAH2, INSIG1, CYB5A, PCNA, NPY, ABCD3, TGM2, CRLF1, NANOG, PEG3, SCG5, PEX3, SPINK2, PPARG, DLST, TMEM47, CEACAM5, WNT5A, RTN1, CRISP3, CD82,
IRS2, ISOC1, ENC1, SIDT2, SIRT3, SLC24A3, LEPR, ACAT2, C7, AZI2, SFTPA2, ITGA2B, ZFP36L1, PDGFRA, CARHSP1, RHOBTB3, PPL
